Gene list: 6hr bortezomib (part 2 of 2)
Species: Rattus norvegicus
Database: Enrichr library TG GATES 2020
Set type: genes differentially expressed in rat or human cells and tissues after a compound
Resource: https://toxico.nibiohn.go.jp/english/

Genes, continued:
Cyp1a2 Clcn5 C8h11orf52 Wac-ps1 Klf11 Pigh Dctpp1 Folr2 Cebpd Thumpd3 Exoc6b Srsf10 Rxra Cemip Ankrd11 Ppt2 Cstf3 Git1 Pebp1 Khdrbs3 Lias Slc39a8 Phf13 Topbp1 Frmd8
Pomk Zfyve16 Acd Gcnt4 Rdh7 Pcbd1 Zfp61 C1h6orf120 Nsmce3 Urb2 Mrpl23 Gpn2 Cdk8 Cxcl1 Saxo6 Mfsd6 Arhgef19 Ifi35 Asrgl1 Ube2n Frat2 Rbpj Cnpy3 Ncoa5 Fubp1
Abcc4 Hexd Pkig Tmem9 Pdp1 Cyp2j4 Mxd4 Tmem182 Slc16a7 Ptprd Thrb Nqo2 Vps8 Abhd17b Ccng2 Fuca2 Pth1r Slc2a5 Clint1 Wdr74 Suclg2 Ca7 Mdh1 Slc13a4 Dnajc10
Ifitm3 Slc25a42 Timm10b C2h4orf33 Nkiras1 Tmem252 Mrpl50 Hook1 Sdhd Idh2 Cstpp1 Srd5a3 Thrsp Zc2hc1a Dhx58 Gramd4 Qsox2 Caprin2 Vgll4 Trim28 Usp7 Tmem80 Slc22a5 Anxa7 Slc22a23
Glyat Casp1 Trim25 Pom121 Impa1 Tmed4 Xpo1 LOC100912991 Arhgef15 Josd1 Zfp62 Utp4 Dgkz Aaas Bahcc1 Satb2 Zyx Lst1 Anxa5 Rnpepl1 Npat Cd37 Srfbp1 Sh3glb2 Plbd2
Cblc Apmap Zswim8 Cpped1 Ftsj3 Cflar Lims2 Kat6a Tat Atat1 Maco1 Dlg3 MOBQ2 Zbtb11 Tdp1 Oasl2 P2ry14 Rnf111 Mad2l1bp Bri3bp Myc Rsrp1 Psmb1 Pbx1 Tjp2 Slc30a1
Plod1 Ldb1 Ubqln1 Ptgfrn Trim45 Nt5m Svil Adam15 Pphln1 Mmp15 Phf21a Nucleolin Snd1 Cwc25 Eif4e2 Chchd10 Oxsm Gpld1 Ppm1k Fam13a Plekhh1 Sgms2 Hibadh Anapc5 Otub2
Kpna4 Ercc6 Rnasel Smarca2 Prelid3b Rrp12 P2ry6 Uqcrh Nav2 Sh3glb1 Lrrfip1 Rreb1 Rnf6 Btbd1 Nrp2 Rps5 Inpp5e Snrnp48 Heatr5a Txndc5 Arpc5l Adrb2 Zc4h2 Erg28 Snx6
Hapstr1 Ecsit Atp6ap1l Rai14 P2rx7 Psma6 Chchd5 Cd44 Mks1 Nemp2 Nmd3 Avpr1a Ercc8 Prtg Ranbp2 Ttc27 Zfp800 Mrps2 Ndufb1 Ctnna3 Alyref Ireb2 Klhl13 Arl15 Slk
Exo5 Hsd3b7 Etfdh Nlrx1 Man2c1 Ptprf Paxip1 Cdyl2 Ppp1r13b Naxe Chek1 Asah2 Agpat3 Psma2 Zmynd8 Leo1 Apoc4 Frk Dtd1 Glrx3 Fzd6 Arfrp1 Fance Zbtb2 Zfp496
Plekha4 Tpmt Rab7b Acaca Atrn Evi5 Gpat4 Taf6 Gstt2 Calml4 Zc3h12a Polr1f Hps3 Cavin3 Mknk2 Il6 Furin Brd7 Exosc3 Birc2 Sdhc Kyat3 Abhd12 Mea1 Rlf
Pm20d2 Plcb3 Slc13a5 Glrx Atp6v1h Shisa5 Nek6 Gpr108 Fkbp1a Rasgrp3 Mrpl2 Dolk Laptm4b Cds1 Dnaaf9 Ube2j2 Zfp703 Tmcc3 Alkbh4 Ubl3 Arhgap35 Rpa3 Abcd1 Ormdl2 Bop1
Slc27a5 Arl10 Tspan8 Litaf Ccdc17 Sh3yl1 TRIM34B Reep6 Rab30 Mrpl28 Ubac1 Hykk Aasdhppt Rxylt1 Aadac Rnf8 Spata2L Traf3 Ifit1 Scfd2 Aldh7a1 Dguok Grn Igip Mrpl9
Ugcg Tmem135 Apol9a Per2 Ctdsp1 Ly96 Tmem42 Ramac Ube2b Pih1d1 Smad2 Slc6a9 Prkdc Lrp5 Huwe1 Klhl2 Cpq Man1b1 Slc44a4 Akap5 Tubb4b Vars1 Fosl2 Bace2 Cxcl9
Dclre1a Mlh1 Slc33a2 Anapc7 R3hdm2 Phf20 Tmem62 Zfp451 Asb13 Sox4 Ppil3 Golga7 Nherf1 Eef1e1 Fam89a Chka Slc25a12 Cyp2e1 Naa30 Vhl Itprid2 Msantd3 Tiparp Cln5 Steap3
Aldh4a1 Txnrd3 Map3k20 Rras2 Gca Spryd7 Arv1 Stk16 Ndfip2 Psme1 Exosc5 Naa25 Golm1 Klhl21 Vcf2 Slc39a14 Pdcl1-ps1 Sema4g Tmem134 Rock2 Slc7a5 Tnfrsf1b Ehbp1 Thg1l Tkfc
Mri1 Cdk12 Slc38a2 E2f5 Tmco1 Nol4l Acad8 Mkrn1 Ferry3 Slc17a2 Trappc9 Uckl1 Pskh1 Luc7l2 Kifap3 Narf Nrbp2 Katna1 LOC100365089 Shmt1 Tnfrsf11b Mcm7 Pik3c2g Eef1b2 Ift46
Dcaf17 Fam89b Tor1aip1 Pnck GM28035 Aars1 Csnk1g3 Snx18 Stt3b Ppp1r3d Spryd3 Acsm1 Dgke Fam98a Arid3b Maoa Krt79 Atg12 Csad Ebna1bp2 Pak2 Ruvbl1 Prickle2 Ppp4r3b Fem1c
Polg2 Ifit3 Nsd3 Rbm47 Trim47 Siral2 Sun1 Abcb1a Synpo Cndp1 Rptor Amigo2 Hsf2 Tnip2 Eed Gjb2 Fra10ac1 Ltn1 Amfr Lrrc45 Clmb Mad1l1 Zfp423 Rabggtb Park7
Ddit3 Rc3h2 Fam168a Ndufv2 Prkra Fam20c Mmd2 Crem Bag5 Spc24 Slc35f5 Mapk1 Matr3 Tfpi2 Dhrsx Ypel2 Nif3l1 Slc25a23 Zfp593 Haao Psat1 Adgre1 Rassf7 Bzw1 Uros
Slco1a4 Ccnc Mtrr Med21 Fabp12 Zpbp2 S100a10 Grhl1 Slc41a2 Trappc1 Ppp1r15a Plcg1 Prdx3 Rps24 Mettl14 Dbnl Anapc10 Glg1 Ccny Traf3ip2 C5l1 Apol7a Rrp7a Runx1 Sec16b
Kif3c Hmox1 Taf13 Tyk2 Med30 Urb1 Fyttd1 Frmd6 Rnpep Armcx3 Ddx10 Amdhd2 Them7 Ube2f Jrk LOC100910427 Cables2 Zmynd11 F5 Rsrc2 Fahd1 Nr1d2 Rnf4 Adam17 Tomm20
Rnd1 Ptpn23 Tmod3 Ackr3 Hibch Kitlg Usp14 Fbxo8 Mapk9 Psmb2 Sra1 Asxl2 Rrs1 Eng Ctsa Tmem161b Smg5 Pot1 Mafg P4ha1 Ppp2r1b Dpys Plaat5 Daglb C1h11orf58
Anks4b Tet3 Slc22a7 Atraid Ptpn12 Larp1 Cand1 Bfar Tgm1 Nhsl3 Slamf9 C20h6orf136 Txn2 Dph5 Tfb1m Sorl1 Ubxn4 Lpxn Aen Zpr1 Dhx30 Haus8 Sike1 Pgrmc2 B4galnt1
C1rl Rpl14 Clock Ndufc1 Elapor1 Micall1 Pdlim7 Hsd11b2 Cabin1 Acad10 Sema6d Lgsn Cd59b Abhd6 Baat Maged1 Smad5 Fundc1 LILRB4A Fga Ccnd1 Aspm Lpgat1 Alg12 Trib1
Fyco1 Eif2s3 Klc4 Nedd4l Rab21 Dgka Smyd3 Macrod2 Tcf20 St13 Cgn Mageh1 Sec61a1 Ppig Gpx2 Ttc3 Thoc1 Mdh2 Itsn2 Ndufs1 Large1 Fam107b Zfp189 Smim12 Bkgd
Cry1 Cfhr1 Agtpbp1 Ercc6l2 Arhgap24 Carhsp1 Hmgcr LOC685590 Spag9 Fermt2 Tnfrsf26 Bbs2 Cutc Pdcd4 Rhobtb3 Shq1 Ubqln2 Cnot4 Otud1 Ranbp3 Vcp Tjap1 Crnkl1 Fam204a Arhgdib
LOC100910286 Atg4b Uck1 Arhgef37 Rexo4 Irs1 Eogt Gcsh Rcn1 Gatb Rnf44 Zfp358 Susd2 Cers2 Ndufb6 Rusf1 Slc19a2 Ssbp3 Etf1 Sec61b Taf11l1 Topors Arglu1 Acot12 Ang
Cab39 Gprasp2 Csnk1e Pex19 Kansl1 Tmbim6 Mcee Erlin1 Atf1 Rbbp9 Arvcf Fbxo11 Nipsnap3b Cnot7 Six5 Lyar Gpr155 Glyctk Gpd1l Adck2 Mrpl40 Msrb1 Tax1bp3 P2rx4 Nat8f4
Trak2 Zscan21 Smn1 Thoc5 Eprs1 Smarca5 Fxr2 Reps2 Gmfb Nasp Elmo3 Hdip1 Fn3k Sh3d19 Rab29 Ggct Med17 Chn2 Immt Zbtb6 Tzmp1 Zfp568 Polr3d Pxdc1 Tars1
Tspan7 Pfn2 Ufl1 Selenbp1 Vkorc1 Zfp27 Phc2 Nap1l1 Scd Rfxank Csnk2a2 Hddc3 Psmc6 Smpd4 Rb1 Nxn Ints14 Tdrd3 Kctd6 Elavl1 Sbds Cmc2 Zfp746 Fam167b Adam11
Gjb1 Prpf39 Rmnd1 Trpc1 Dao Cherp Csf1r Exph5 Lims1 Rbms3 Luc7l3 Serpine1 Naa12 Iftap Bbs7 Atp6v1a Gmpr2 Tmem183a Gpr141 Gclc She Sestd1 Fbxl3 Mppe1 Cyyr1
Zfp36l1 Ubl5 Prxl2a Pdzph1 Abhd14b LOC500013 Cimap1b Ergic3 Plekha1 Zfp518b Faap20 Ly86 Meis2 N4bp1 Alkbh1 Rplp2 Mettl9 Noc4l Ptpn6 Raly Hsph1 Tst Ciao2a Tmed9 LOC100909675
Riox2 Sort1 Amotl2 Slc10a1 Ing2 Wdr12 Ankrd33b Ube2o Niban1 Nox4 Slc17a3 Iah1 Ces1e Ckb Gria3 Lage3 Ca3 Cadps2 Ccdc97 Baz1b Nrp1 Vmp1 Hspa1a Fasn Tln1
Mast4 Gba1 Rcor1 Gstt3 Cramp1 Trappc12 Rrp9 Mtrf1 Pcp4 Fsaf1 Hectd2 Ipo4 Khdc4 Arsk Frmpd4 Pigv Ift140 Cpb2 Pxdn Rpl23a Pdgfrb Fdx2 Slc17a5 Babam1 Nfat5
Anxa6 Faf2 Ncaph2 Mid1ip1 Oga Il13ra2 App Prkx Rb1cc1 Zc3h8 Iqcb1 Capza1 Map3k6 Elovl2 Adgra3 Tent5a Clec4a3 Fmo1 Kdm3a Ddx1 Mrnip Coa5 Stom Gpkow Abhd11
Capn5 Celf1 Smchd1 Fam220a Pnn Nudt16l1 Sanbr Nat10 Zfand2a Gmnn Spic Ahcyl1 U2af1l4 Lancl1 Taf4b Tmem234 Baiap2l1 Adgrv1 Slc23a2 St6galnac3 Slc16a12 Dusp9 Aimp2 Htra1 Ppp2r5c
Bcl6b Acox3 Ankrd24 Abtb1 Aktip Rufy3 Dmgdh Uqcc2 Setd7 Eml4 Epha2 Arap1 Ddx47 Sugp2 Gsta3 Nol9 Vwa8 Tab3 Aox1 C10h17orf58 Slc25a37 Sap30l Cyb561a3 Ctnnal1 Pdzrn3
Zfp758 Tyw1 Syncrip Cep170 Lsm2 Clcn3 Hars1 L2hgdh Tbpl1 Erh Wtap Cdc42ep5 Mogs Uba7 Slc5a3 Farp1 Slc4a1ap Srebf2 Mrpl14 Zswim6 Gcgr Cryl1 Spidr Dgkh Nsd1
Tcf19 Gpnmb Homer1 Usf3 Ptdss2 Inip Kank2 Wdr43 Arap2 Ch25h Tom1l2 Dhfr Sik2 Mrpl52 Suds3 Nufip1 Sez6 Pdcd2l Ppox Col13a1 Tuba4a TMEM167 Akap8l Ndufs8 Fbxo34
Pdk1 Rap2c Fam91a1 MCHM2 Agap3 C5h1orf174 Myadm Echdc2 U2af1 Kng2 Zbtb7a Esrrg Rnf141 Nip7 Tpp1 Kat14 Ndst1 Trim35 Tsr1 Katnbl1 Ocrl Dnlz Dgkd Fry Id3
Yipf1 Btg2 Palm2akap2 Stim1 Olfml3 Adh7 Ccdc92 Wdr41 Dhrs3 Snap29 Eif2b3 Chordc1 Cklf Cyp2c23 Slc3a2 Syngr1 Tgoln2 Dph3 Iws1 Asb5 Ndufa2 Emp1 Trim3 Hdhd2 Htra3
Saysd1 Psmg4 Ctla2a Pwwp2a Tle2 Trim37 Nkain1 Mx1 Nol3 Dusp1 Ugt2b34l1 Slc25a32 Mpc1 Ino80b Fbxo4 Rbm22 Hnrnpr Thbd Rapgef1 Stk24 Plekha6 Ptgis Fam151b Psmd13 Txndc11
Shf Plek Hsbp1 Zmat1 Zbtb38 Me3 Serpina6 Usp36 Stard3 Rbfox2 Slfn5 Dcakd Ubfd1 Gen1 Tubgcp2 Drosha Sorbs2 SMS-PS Arrdc4 Echdc3 Srsf11 Tbccd1 Pard6b Pard3 Rapgef5
Prune2 Maob Arsa Pdia6 Mvd Psca Golt1b Gtf2f2 Ufd1 Hes6 Gchfr Ldhd Atp5f1c Cenpn Mrpl20 Mgst2 Lrrc28 Tln2 Glcci1 Ttc38 Trim36 C5h1orf210 Hikeshi Pclaf Slc1a3
Plekhm2 Fzr1 Ccdc43 Atg16l2 Rrm1 Xylb GM20517 Slc6a13 Wbp1l Ext1 Oard1 Nup205 Plpp3 Trip10 Brix1 Ints11 Axl Ncbp1 Impdh2 B4galt5 Ruvbl2 Calr H2az1 FAM177A Prkag2
Stac3 Pxn Mthfd1 Msh2 Rmp24 Coq8a Rbm38 Ano10 Hnrnpa3 Cnnm2 Xpo5 2610008E11Rikl Eola1 Atp2b1 Tnfsf12 Afp Tex30 Mipep Rbm15 Eif1ad Mpnd Lemd2 Gpr68 Wee1 Onecut2
Ccar1 Fbxo27 Zwilch Dram2 Pold4 Ptgfr Tnfrsf12a Ak6 Flrt3 Tcp11l2 Afg2a Tmem177 Baz1a Anapc2 Smg8 Lsm14a Sh3gl1 Jmjd8 Scn5a Serpinf1 Nusap1 Txnrd1 Armc9 Myo7a Slc35b2
Nol10 Cebpb Grtp1 Cyba Gstp3 Fam241b Vezf1 Crtc2 Kmt5a Noc2l Akr1b15 Csrp3 Mrpl49 Mllt10 Arhgef11 Arhgef10l Araf Stat5a Smpdl3b Hsd17b12 Alkbh2 Dmwd Ythdf3 Ctr9 Cpox
Fam32a Sesn3 Acot4 Snx27 Cobl Wipi2 Phf14 Timm17a Trio Plxna1 Ca2 Aspa Pogk Atp6v0e2 Grpel2 Mindy1 Uqcrq Phax Kbtbd3 Slco1a6 Lurap1l Hgh1 Ugp2 Ifrd1 Ino80d
Ppa2 Cdk13 Dtx2 Tef Tubb3 Tomm5 Gtf2h5 Nmrk1 Acsf3 Tmem33 Mettl13 Atosa Rbl2 Lmtk2 Cacna1d Ppp2r5a Rnmt Ttc8 Terf2 Sc5d Lama3 Mccc2 Wdr13 Wdr53 Arnt
Pmm1 Bbs4 Ethe1 Pold1 Arb2a Fnta Pfas Hars2 Bmp5 Tle5 Ptprb Enoph1 Ntpcr Ralgps2 Ces1d Crb3 Asl MOBQ4 Samd8 Hpgds Ano9 Nudt22 Cstf2t Gas5 Tada1 Lats1
Lamtor4 Plpp6 Gns Ppfibp2 Stard5 Fmo3 Mat2a Ptpn4 Ifnar2 Dlc1 Gadd45b Pink1 Twf1 Olr59 Tmem50a Tbcel Crybg2 Rerg Uck2 Slc39a6 TCPM1 Akip1 Ezr Creld2 Cpap
Ipp Map6 Calm3 Cttnbp2nl Tstd1 Inmt Prkce Mxi1 Donson Tmlhe Dipk2a Hacl2 Rnf146 Wdfy2 Zeb2 Ccdc117 Senp7 Cep70 Ints6l Pcyt2 Zfp213 Slc45a3 Mertk Rela Cped1
APOO-PS Igfbp1 Dnajb2 Crebl2 C5h1orf50 Nuf2 LOC102552343 Rpf2 Aatf Psma7 A1cf Cct7 Pgs1 EIF3J1 Dimt1 Lrtm2 Slc8b1 Abcc6 Tek Zfp958l1 4930503L19RIK Ifngr1 Olfml1 Sorbs3 Ano7
Cc2d2a Slc25a20 Hsp90ab1-ps23 Marcks Eps15 Grhpr Foxm1 Slco2b1 Lyplal1 Ube3a Oma1 Tmem98 Plk4 Dpysl2 Adra2b Dync1h1 Luc7l1 Rps6kc1 Psmd11 Mmp3 Sh3gl3 Dtx4 Txlng Negr1 Inhbb
Swi5 Ell2 Pemt Slc15a1 Kctd9 Slc25a14 Tsg101 Gstz1 Banp Nrros Ro60 Mybbp1a Actn2 Rala LOC680724 Uxs1 Cdc34 Vps37a Atp5pf Dpy19l4 LOC102554630 Zcrb1 Slc25a16 Macrod1 Hinfp
Ackr4 Tardbp Sugct Rbbp5 LOC102550824 Parp6 Atp6v1g1 Adora1 Prmt5 Aadat Sh2b1 Mpst Inpp5d LOC100911038 Dnaaf5 Mal2 Jagn1 Paqr7 LOC100910545 Jmjd6 Pcnp C8a Adap2 Bloc1s2 C8b
Tmem14c Rab11fip3 Sin3a Gfm2 Polr1c Eif2b5 Strn3 Amigo1 Bcl2l12 Rnf166 Asph Tmub1 Tcn2 Lmbrd1 Ptpa Eif6 Stat2 Sprtn Gtf2h4 Rbks Ndufaf4 Idnk Smyd5 Mtpap Bbox1
Znhit2 Appl1 Slc4a7 Adh1-ps1 Nudt12 Mllt11 Fbxo32 Islr Ncor2 Lpin2 Cct6a Etfrf1 Hmgxb3 Scrn3 Map4k4 Rars1 Cby1 Tfe3 Rpl26l1 Chd7 Resf1 Pigl Kctd10 Mims2 Zfp276
Msmo1 Fmnl2 Sccpdh Copz1 Apex1 LOC100912093 Flywch2 RGD1562890 Bmp2k Miox Imp3 Polr3c Sult1a1 L3hypdh Polr2m Lilra5 LOC120102855 Sec11c Rfc3 Kansl2 Cog2 Aldh1l1 Banf1 Dclre1b Prss32
Tmem164 Plxnb1 Plscr2 Pip5k1a Cd7 Pls1 Pank3 Nsrp1 Ddah1 Pdhx Fibp Txnl1 Xab2 Zbtb42 Prr5 Tp53inp2 Hspe1 Colec11 Apbb3 Sectm1b Prpf3 Polr1d Mcmbp Pvr Slc16a6
Maml1 Clpb Cdkn2c Podxl Aqp11 Ppl Atp6v0a2 Tcerg1 Aftph Igfals Nicn1 Lcmt1 Dmac1 Arfgap2 Umps Ctdsp2 Ppp1r14a Zfp202 Aldh1l2 Zmat5 Lypla1 C2cd5 Als2cl Ube2q2 Brf2
Gtpbp1 Cbx5 Sepsecs IFI211 Gm2a Itgal Sypl2 Cyp2a1 Dnajc5 Cdv3 Nelfb Med19 Epcam Gpx4-ps2 Hspd1 Rpusd4 Dffa Kmt2e Neurl3 Edc4 Atp6v1b2 Poldip2 Shpk Tex10 Ppp1r8
Kif16b Slc37a4 Ppp4r2 Tacc2 Vamp4 Polr1e Gss Myo10 Kifc2 Dync1li1 Pklr Xylt2 Rtn4rl2 Acot3 Fjx1 Chac2 Jam2 Gtf3c6 Myl12a Fip1l1 Tmem192 Dpagt1 Trim33 Abhd17a Lss
RT1-S3 Skic8 Rabac1 C18h5orf63 Mix23 Ppa1 Heatr1 Gpsm2 Itfg2 Apon Arln Ankrd60 Adnp2 Klkb1 Abtb3 Hpn Elac2 Gnai2 Sfi1 Mink1 Polr1b Rpa2 Cuedc2 Amy1 Timm9 Mrpl51
Rbbp7 Snx14 Abhd13 Cnot9 Cd320 Cpsf6 Bco1 Rps8 Zmym2 Ddrgk1 Ocel1 Smim1 Anapc11 Pkn2 Zbtb39 Setd5 Rhog Gclm Dnajc22 Arhgap18 Svip Lpcat3 Pkp2 Cops7b Api5
Selenoh Ptbp2 Spsb1 Rbm45 Peli1 Rarg Btd Ptprj Selenos Ssbp1 Gmppa Rpp25l Hs2st1 Gale Cdk18 Gfod2 Nid1 Tfip11 Nfx1 Man2a1 Ift54 Akr1c1 Tmem256 Pdk2 Cela1
Fastkd2 Mettl22 Nop9 Pdgfa Stxbp6 Btc Glyatl2 Rpa1 Vars2 Tbc1d23 Ostm1 Snap23 Ttc28 Rab35 Tbl1xr1 Alg10 Lsr Fbxo46 Xpo6 Tp53rkb Rwdd3 Bbs12 B3gnt2 Tcf7l2 Apoc2
Sdr42e1 Ccl24 Ube2v2 Limch1 Rab1b Hnrnpa1 Vps52 Cdk5 Tead3 Mpdu1 Hcfc1r1 E2f6 Sgf29 Nr1h2 Skida1 Aldoa Maff Pkib Chic2 Dnajc2 Tmem230 Rcc1l Kras Atf2 Wwp2
Fndc4 Ftsj1 Acsl1 Kdr Lrig3 Stx18 Pi4k2b Paqr9 Csgalnact1 Slc22a30 Gstm3 Got2 Ube4b B3galt4 Cdkn3 Yeats4 Tbl2 Bst2 Chic1 Mrrf Eci3 Llph Tshz1 Azgp1 Lamc1
Garnl3 Fgl1 Nmnat3 Acsm3 Trip4 Net1 Prdx6-ps2 Sik1 Chdh Akr1c3l1 Cyp2d3 Tgfbrap1 Otc Ccp110 Hmgcs2 Inpp1 Nhlrc2 Selenop Mterf2 Cd1d1 Zfp592 Swsap1 Ddx56 Cyp51 Zfp426
Isca1 Alg8 Dbp Usp28 Mettl16 Suox Steap1 Acmsd Myl12b Whr1 Tbx3 Serpina4 Mbd1 Kcmf1 Bub3 LOC100912602 Kpna1 Sp2 Stard13 Fuca1 Cptp Sac3d1 Ptgr2 Tmem219 Albfm1
Zftraf1 Mms22l Tnfrsf1a Carm1 Arf6 Med6 Cfhr4 Nae1 Tmem68 Crip2 Gatc Purb Gps2 Cpsf2 Ehhadh Tamm41 LOC102555400 Pa2g4 Gna14 Rnaseh2b Mtx3 Sdhaf3 Pabpc1l2a Tbc1d31 Ugdh
Lysmd4 Polr3f Tom1l1 Morc3 Rpain Trim5 Deptor Tmem67 Arrdc3 Wdr3 Wfdc3 Pcgf3 Smpd2 Ptpn21 Akr1e2 Manba Med10 Tut4 Neu2 Ednra Prim2 Cyb5a Arrdc1 Tm9sf1 Lyve1
Eif4g2 Atp23 Tubb2a Gfm1 Ostn Atg9a Pnpt1 Dbr1 Mrpl34 Srsf2 Dctn1 Galnt11 Shkbp1 Leprot Gck Gstt1 Hamp Fn3krp Aamdc Prkaa2 Jam3 Snapin Bltp1 Sfmbt2 Cmya5
Rtn4 Sertad1 Icam1 Bloc1s1 Nkiras2 Keap1 Atp6v0d1 Aass Ca14 Ccdc3 Flna Tmem41b Htatip2 Arf4 Nr5a2 Adhfe1 Pgls Nup160 Bptf Ccnyl1 Ccdc86 Nalf1 Arhgap27 Cep120 Klhl26
Tsc22d2 Hexim1 Trmt10c Cox16 Utp20 Pigt Ywhaz Mbd2 Pusl1 Adgrl1 Mettl3 Ltv1 Ddx42 LOC102554796 Slc49a4 Capn1 Khk Gabarapl1 Cdc14a Haus7 Eif5b Slc6a12 Hdgf Ptger3 Ddx39b
Sash1 Tubb5 E2f8 Mrc1 Cdadc1 Fez2 Hbegf Zfp664 Znrf2 Agxt2 Scpep1 Akirin1 Adcy6 Cinp Vav3 Prmt7 Adsl Dcun1d2 Mtfr1l Tmem115 Nit1 Fosl1 Lta4h Prodh1 Sucla2
Tnpo2 Fgfr1 Zfyve27 Cnih4 Ets2 Tab1 Cryz Arhgef10 Adpgk Slc60a2a Sec11a Cdyl Syne2 Tatdn3 Sowahc Sox11 Mpeg1 Eva1b Sack1h Bpgm Smarce1 Pcgf6 Tmem37 Pafah1b2 RGD1564480
Slc38a10 Bloc1s5 Trpt1 Mmp24 Cdk2 Flad1 Icoslg Kyat1 Pus3 Ube2z Bcl9l Cyfip2 Sel1l Kif2a Senp1 Sart1 Dhrs4 Slco2a1 Zfp143 Ttc7b Asgr2 Usp27x Nol7 Zdhhc1 Pgcka1
Ice1 Ftcd Tyro3 Ncbp3 Pxk Pnkd Cab39l Vldlr Mat1a Atg10 Son Stx8 Oxsr1 Plvap Nfe2l1 LOC100911506 Sqstm1 Vamp7 Adrm1 Mpc2 Pisd Pmepa1 Bcl2l1 Sf3a3 Mtmr2
Arrb2 Zfp236 Eif4h Mfsd2a Fbxo9 Rpl6 Srxn1 Nelfcd Wwp1 Adar Fcer1g Rdh10 LOC102552369 Erlin2 Ccl3 Eif2ak2 Coa8 Cabp1 Antkmt Rbfa Cep104 Plxna2 Clip2 Gpc4 Ablim1
Gtf3c4 Gfus Ift27 Gnl3 Irx1 Rad17 Dele1 Hgd Spart Sfpq Tmem11 Krt6c Zfp518a Kiaa0319l Wdr70 Tmod1 Atox1 Afm Igsf5 Galt Nol12 Churc1 Azin1 Ccnl2 Depdc5
Snrpb2 Creb3l3 Grm1 Zfhx4 Ankrd12 Dixdc1 Mrpl10 Slc27a2 Slc9a9 Hadha Zfp212 Cep57 Morc4 Nxpe2 Lima1 Sh3bp5 Agpat2 Csrp1 Krabd3 Magt1 Fxyd6 Mark2 Gadl1 Tasor2 Enox2
Tk1 Gask1b Rps13 Tnfaip3 Fbxw5 Mb21d2 St3gal6 Mlxip Tnpo1 Rpl18a Ythdf1 Prr12 ZNF35 Wdr89 Mtmr7 Psen2 Arhgap12 Atp8b2 Morf4l2 Upb1 F8 Xk Fcgr1a Selenom Sds
Mtch1 Ttpa Shtn1 Tbce Pak1ip1 Cog4 Hoga1 Rab5b Mical3 Kif3a Nifk Psmb7 Txndc12 Ifngr2 Dnaja2 Mycl Slc7a7 Dcp1b Spg21 Nckap1 Bin1 Gucy1a1 Ccdc112 Kdm8 Slc25a48
Gpbp1 Cd83 Dnajb4 Stim2 Rdh14 Ctps1 Slc39a13 LOC102557354 Nphp1 Pcbp1 Srp54a Hsdl2 Col4a3 Calcrl Ctsh Abca1 Pbxip1 Tysnd1 Adgrf5 Polr3g Apom Zfp90 Abcc8 Tmem150a Lrpap1
Tmt1b Vps4b Dusp10 Gucd1 Lclat1 Disp1 Tmem63b Ciz1 Pdia4 Mkks Ccdc186 Mideas Kgd4 Ahsa1 Ift122 Psma5 Esf1 Mapk1ip1l Dhx36 Tceal1 Ddx3x-ps1 Psmd1 Rnf170 Mpv17l2 Acy3
Rasgrf1 Zfp410 Prpf38b Piezo1 Rabep1 Mast3 Trmt61a Nupr1 Slc39a11 Psmc3 Rpl7l1 Arid1b Erg Evi2b Pop5 Zfp280d Rgl1 Tcp11l1 Kmo S1pr1 Zfp414 Tspan9 Mthfs Glrx5 Klf4
Zer1 Sult1c2a Hps4 Coq10b Pus1 Ppat Strn4 Clcn6 St3gal4 Bloc1s4 Cth Nudt21 Snx15 Akap8 Ift172 Fam98c Lrp2 Crebbp Nr0b2 Psmg2 Gnb1 Hgsnat Ociad2 Bace1 Btbd2
Pld1 Abcg8 Ccnk Apaf1 Sde2 Alcam Edil3 Dcaf6 Prdm4 Cacul1 Cyp2b3 Exoc5 Zfp94 Ddx50 Fbxo33 Uspl1 Acp2 Lynx1 Utp18 Pgm2l1 C1h19orf12 Nudt9 Nherf2 Prpf40a Il11ra1
Atmin Akr1d1 Tm4sf4 Ppargc1b Tfr2 Pank1 Psmd12 C7h19orf25 Rnf20 Zbtb21 Slc16a1 G0s2 Gpatch2 Immp2l Thoc2 Dlgap1 Cbll1 Tango6 Orai1 Hrk Ppp3ca Aqp9 Phf23 Elk4 Mgp
Tbc1d14 Scyl2 Cnbp Rrp1 Tmem218 Il1r1 Bltp3a Sec22b Arl1 Spink1 Crybg3 Ntmt1 Lama4 Dio1 Nr1h3 Exoc3l1 Fdxr Kdm5b Wars1 Adh4 Gbf1 Akr1c12 Idua Pitpnm1 Tmem87a
Tasp1 Nkap Pcgf5 Plcxd2 Uba2 Bcl11b Scarb2 Map2k5 Rnasek Stk10 Slc1a4 Tmem250 Ccdc59 Ormdl3 Ppp4r3a Lhpp Tmem205 Tma16 Shank3 Zfp512b Trim39 Higd1a Nr4a3 Etl4 Gmeb2
Aldh16a1 Mrps16 Tra2b Dnaja4 Rnf26 Slc46a3 Cdc42se1 Lrrc47 Acp6 Kdelr2 Nprl2 Map4k5 LOC102547990 Ednrb Galk2 Prpsap2 Mafb Dera Mrpl47 WDR20RT Kdm7a Atp2b2 Tlk2 Zmym5 Ppie
Ccno Abracl Trappc14 Sptlc2 Tut7 Atg101 Wdr45b Mettl6 Pparg Coprs Tecpr2 Dnaja1 Pld4 Vdac3 Ndufs7 Gnl2 Sh3bp2 Enc1 Epb41l5 Psph Ppib Ccdc107 Gas2 Akap1 Snx16
Zfp386 Ivd Cyp4a1 Mrpl11 Lmo7 Timcc Tlcd3a Ptpn11 Clasrp Emc6 Zbtb1 Axin1 Parp16 Exosc4 Mak16 Arpp19 Bag3 CCL27A Hacl1 Inpp5k Nus1 Hcst Cnnm4 Kbtbd2 Ssh2
Mapk8 Eif4e3 Ndufaf7 Klhdc8a Isoc1 Sod2 Cdc27 Slc22a1 Omd Cnppd1 Fabp2 Ripk1 Hccs Tpgs2 Lrrc8e Nectin2 Psmd4 Slc43a2 Eipr1 Igfbp3 Arhgap5 Itm2c Abat Phrf1 Ppih
Sult4a1 Axin2 Letm1 Osbpl7 Relb Ssb Kcnk13 Cyb561d2 D2hgdh Cisd3 Fbxw11 Palld Gemin2 Cyp4f1 Ddx54 Stk38l Tc2n Gucy1b1 Arl14ep Pcgf1 Bcor Taf9b Zfp287 Sltm Zbtb10
Ppp2r2d Kank3 Nup155 Nhlrc3 Tmx1 Rab40c Aldh5a1 Ccl26 Ddx51 Txndc16 Meox2 Pradc1 Rhebl1 P3h2 Cttn Mgat2 Zdhhc6 Lamp2 Ralgds Xrcc1 Plcb4 C2h1orf52 Taf3 Hsp90ab1 Ammecr1l
Urgcp Ipo13 Copz2 Rhpn2 Akt2 Ugt2b15 Kalrn Rfc2 Klhl24 Snrpd1 Cuta Anp32e Bdh2 Slc25a15 Impa2 Tbc1d8 Snx7 Ganc Rbm15b Lrba Taf1 LOC100912305 Polr3k Pknox1 Mterf3
Ero1a Wdpcp Tmem43 Ca5a Capn15 Tnfrsf9 Zfp512 Herpud1 LOC102554026 Plce1 Nrip3 LOC100911030 Cdh11 Tnk2 Zfp770 ZFP750 Amot Plscr1 LOC100909729 Cpn1 Tmbim7 Mospd3 Prodh2 Gtf3c3 LOC134484068
Pdss2 Lmf1 Spa17 Ccl7 Dennd6b Gse1 Vsig10 Clec2d2l2 Nr2c2ap Cyrib Hjv Enpp3 Elovl5 Surf4 Hip1 Rbm39 Tmem87b Ptk2 Bri3 Ldaf1 LOC100910558 Slc38a6 Psmb3 Kiaa0232 Wnk1
Fkbp2 Appbp2 Ccr1 Unc5b Lpl Tyw5 Gemin8 Cdk14 Pithd1 Hsd17b10 Mpzl2 Mdp1 Ldlr Acbd5 Nrep Mapkapk2 Fat4 Rpl22 Ldah Fat1 Atf4 Ccdc47 Avil Naxd Get4
Pex5l TPRGL Dkk3 Rab10 Trmt10a Mpg Ypel5 C4bpb Elk3 Inhbe Etnk2 Iars1 Opn3 Slc30a10 Gimap4 Prkaca Arhgap42 Adamtsl4 Maged2 Tafa2 Smndc1 Samd4b Sec14l1 Hsd17b2 Hnrnpf
Lrch3 Gng12 Fahd2a Plaa Nthl1 Ubash3b Bod1 Ccl5 Lrrfip2 Eif1-ps3 Casp8ap2 Uqcc5 Cep20 Oplah Znrd2 Daxx Blcap Tep1 Nipsnap1 Irak2 Nubpl Sema6a Ythdc1 Cd33 Pcbd2
Rps6ka1 Egr2 Nup93 Trappc5 Wwtr1 Smdt1 Sh3bgrl Cxxc1 Dyrk2 Jmjd1c Naa10 Ppp3r1 Urad Klhdc3 Ddi2 Zfp395 Pdxdc1 Hspbp1 Zc3h13 Eppk1 Nr1h4 Pwp2 Slc6a6 Ulk2 Tox4
Rbm19 Ogt Fam53b Nans Dnmt1 Ifi30 Bpnt1 Cog5 Map7 Akap12 Nop56 Igf2bp3 Egln2 Fbxw8 Lonp2 Gabpa Eif3c Plekhg5 Rps6ka3 Tp53inp1 Rnf31 Gars1 Lin7a Rnase4 Alad
Oser1 Kat7 Hnrnpu Ap2a2 Cystm1 Vma22 Ube2l3 Abcc2 Slc25a1 Zgpat Rcn2 Ptprh Mcf2l Mzt1 9330159F19Rikl Cideb Kdsr Tmem127 Hexb Atp8b4 Cln8 Mtch2 Rtcb Foxo3 Rpusd3
Rab3a Dennd1b Crym Psmb8 C1galt1 Washc1 Fundc2 Dchs1 Zfp330 Hdac10 Grem2 Slc20a2 Ino80 Eea1 Kdelr1 Hmg20b Rab3gap1 METTL7A1 Snrpf Edrf1 Sema3d Cbln2 Ccnt2 E2f2 Zfp536
Pttg1
